Organism: Homo sapiens
Source: Harmonizome dataset NIBR DRUG-seq U2OS MoA Box Gene Expression Profiles
Set type: drug perturbation
Association: gene-drug perturbation associations by differential expression of gene following drug perturbation
Measurement: gene expression by RNA-seq

Increased expression (1):
- CCNI (cyclin I)

Decreased expression (1):
LRRC37B

Set: AE-48-EW32_10uM
Dose=10uM, gamma-Secretase Inhibitors (Novartis)
